Set: Vitamin K4_NCI-H460
Species: Homo sapiens
Database: Harmonizome dataset Tahoe Therapeutics Tahoe 100M Perturbation Atlas
Description: Vitamin K4 perturbation in NCI-H460 cell line (Tahoe Therapeutics)
Set type: drug perturbation
Association: gene-drug perturbation associations by differential expression of gene following drug perturbation
Measurement: gene expression by RNA-seq

Increased expression (100):
- GDA (guanine deaminase)
- CDH11 (cadherin 11)
- TXNRD1 (thioredoxin reductase 1)
- CYP1B1 (cytochrome P450 family 1 subfamily B member 1)
- GRAMD1B (GRAM domain containing 1B)
- ASPH (aspartate beta-hydroxylase)
- PCBP3 (poly(rC) binding protein 3)
- EPB41L3 (erythrocyte membrane protein band 4.1 like 3)
- ADAMTS6 (ADAM metallopeptidase with thrombospondin type 1 motif 6)
- CDC42BPA (CDC42 binding protein kinase alpha)
- RAB3B (RAB3B, member RAS oncogene family)
- DST (dystonin)
- COL4A5 (collagen type IV alpha 5 chain)
- SPOCK1 (SPARC (osteonectin), cwcv and kazal like domains proteoglycan 1)
- EFNA5 (ephrin A5)
- MFF (mitochondrial fission factor)
- NPAS2 (neuronal PAS domain protein 2)
- PTGR1 (prostaglandin reductase 1)
- IMMP2L (inner mitochondrial membrane peptidase subunit 2)
- TMX4 (thioredoxin related transmembrane protein 4)
- CTSC (cathepsin C)
- SLC7A11 (solute carrier family 7 member 11)
- SH3KBP1 (SH3 domain containing kinase binding protein 1)
- CD109 (CD109 molecule)
- TNPO1 (transportin 1)
- GPAT3 (glycerol-3-phosphate acyltransferase 3)
- SLC39A8 (solute carrier family 39 member 8)
- SAMD4A (sterile alpha motif domain containing 4A)
- CARD16 (caspase recruitment domain family member 16)
- VMP1 (vacuole membrane protein 1)
- PTEN (phosphatase and tensin homolog)
- ARHGAP29 (Rho GTPase activating protein 29)
- BCAR3 (BCAR3 adaptor protein, NSP family member)
- MAP1B (microtubule associated protein 1B)
- TUSC3 (tumor suppressor candidate 3)
- PTPN12 (protein tyrosine phosphatase non-receptor type 12)
- SLFN5 (schlafen family member 5)
- SERPINB2 (serpin family B member 2)
- NEK7 (NIMA related kinase 7)
- ZEB2 (zinc finger E-box binding homeobox 2)
- ABCC2 (ATP binding cassette subfamily C member 2)
- NRCAM (neuronal cell adhesion molecule)
- TBC1D8 (TBC1 domain family member 8)
- OSMR (oncostatin M receptor)
- IGF2BP3 (insulin like growth factor 2 mRNA binding protein 3)
- PYGL (glycogen phosphorylase L)
- DISP1 (dispatched RND transporter family member 1)
- NTN4 (netrin 4)
- SFPQ (splicing factor proline and glutamine rich)
- KYNU (kynureninase)
- BDNF (brain derived neurotrophic factor)
- ZBTB41 (zinc finger and BTB domain containing 41)
- PDLIM5 (PDZ and LIM domain 5)
- DCBLD2 (discoidin, CUB and LCCL domain containing 2)
- TBC1D5 (TBC1 domain family member 5)
- MSN (moesin)
- LAMC1 (laminin subunit gamma 1)
- AOPEP (aminopeptidase O (putative))
- AKR1C1 (aldo-keto reductase family 1 member C1)
- NFE2L2 (NFE2 like bZIP transcription factor 2)
- RABGAP1L (RAB GTPase activating protein 1 like)
- DPYD (dihydropyrimidine dehydrogenase)
- EPGN (epithelial mitogen)
- PRKACB (protein kinase cAMP-activated catalytic subunit beta)
- EXOC6B (exocyst complex component 6B)
- TAF1 (TATA-box binding protein associated factor 1)
- ABCC3 (ATP binding cassette subfamily C member 3)
- CAMSAP2 (calmodulin regulated spectrin associated protein family member 2)
- NIBAN2 (niban apoptosis regulator 2)
- CEP112 (centrosomal protein 112)
- ACTR2 (actin related protein 2)
- MT2A (metallothionein 2A)
- PRKAA2 (protein kinase AMP-activated catalytic subunit alpha 2)
- RAPH1 (Ras association (RalGDS/AF-6) and pleckstrin homology domains 1)
- WWTR1 (WW domain containing transcription regulator 1)
- MAML3 (mastermind like transcriptional coactivator 3)
- R3HDM2 (R3H domain containing 2)
- ENAH (ENAH actin regulator)
- ARHGEF12 (Rho guanine nucleotide exchange factor 12)
- RBMS2 (RNA binding motif single stranded interacting protein 2)
- INVS (inversin)
- MAML2 (mastermind like transcriptional coactivator 2)
- APLP2 (amyloid beta precursor like protein 2)
- FRMD4B (FERM domain containing 4B)
- PTPRG (protein tyrosine phosphatase receptor type G)
- MAN2A1 (mannosidase alpha class 2A member 1)
- TMSB4X (thymosin beta 4 X-linked)
- TNFRSF19 (TNF receptor superfamily member 19)
- ZBTB38 (zinc finger and BTB domain containing 38)
- FBXL17 (F-box and leucine rich repeat protein 17)
- HIPK2 (homeodomain interacting protein kinase 2)
- ALPK2 (alpha kinase 2)
- SEPTIN10 (septin 10)
- PHF14 (PHD finger protein 14)
- GNAQ (G protein subunit alpha q)
- LRBA (LPS responsive beige-like anchor protein)
- SLC20A1 (solute carrier family 20 member 1)
- RAB10 (RAB10, member RAS oncogene family)
- MTHFD2L (methylenetetrahydrofolate dehydrogenase (NADP+ dependent) 2 like)
- SPTBN1 (spectrin beta, non-erythrocytic 1)

Decreased expression (100):
HSP90B1, PDE4D, HSPA5, CD55, GAPDH, PDE3A, FN1, SPAG9, ERO1A, CDH13, P3H2, ZC3HAV1, TMSB10, PTMA, ELL2, IGFBP3, KMT2C, P4HB, ANXA1, PRKN, ESYT2, PDGFA, NALF1, ABL2, STC1,
MORF4L2, SCD, PDE10A, FNDC3A, PM20D1, PGK1, GOLGA4, KDM3A, MAP4K4, PTPRM, BZW1, WARS1, CANX, GBE1, TPT1, NAP1L1, DGKD, GARS1, NUP58, DNER, GNAS, LSAMP, NDRG1, RPS6, WSB1,
TENT5A, WDR45B, DPP10, HELZ, HILPDA, PDIA3, DDIT4, ARIH1, CXCL8, HERC4, CTBP2, ADGRD1, SLC2A13, CHD1, PLCB1, RBPJ, YBX3, TRA2A, RBM39, SOD2, CRIM1, NR4A1, ATP1B3, NR4A2, FNDC3B,
ATP2B1, COPA, RPLP1, SMOC1, LIMCH1, RAB1A, BASP1, OASL, FAM13A, S100A10, FTL, NFAT5, NHS, HSPA9, GRB10, ANXA2, UBA6, RABGEF1, KMT2E, CNOT2, RBMS3, EPHA4, NBEAL1, IARS1, LAMA1
